Organism: Homo sapiens
Source: Harmonizome dataset LINCS L1000 CMAP Chemical Perturbation Consensus Signatures
Set type: small molecule perturbation
Association: gene-small molecule associations by differential expression of gene following small molecule perturbation
Measurement: gene expression by L1000 assay

Increased expression (246):
MAPK13, CCL2, LAMA2, ITGA9, TRH, DUSP14, IRF1, HSPB8, CD3E, TXK, CD248, IL21R, TWF1, EBF2, ANGPTL2, TBXA2R, FBLN5, FYN, NGFR, LIMA1, WBP4, ITIH5, TNIP2, PPT2, CD247,
XPOT, HDAC4, CUTA, WRNIP1, GRAP2, BTN3A1, STX18, PSMD7, WNT11, BPGM, SRPRA, AVIL, ZBED2, DCSTAMP, PGRMC1, MED13, ACHE, KLK11, NID1, USP20, IFITM1, TNMD, SPRY4, CHST2, DRAM1,
ASXL1, EGFR, CPED1, NCALD, SERPINB1, LAMA3, LIMS1, DDX52, EPS8, BAG5, GALNT6, ACSL5, LAMA4, LRRC32, APPBP2, RAMP3, ANOS1, SCN11A, PLAGL2, LIMS3, CD6, DPP4, ALDOC, FILIP1L, SEMA3G,
ICAM1, SV2C, NUP153, CXCR4, TNFAIP3, GALNT2, SELENBP1, TBC1D2B, HOMER2, PRRG1, ADRA2C, OLFML1, CD3D, FBLN2, GIMAP5, SAMD4A, KLRK1, TAPBP, MTRR, TIE1, CCL22, PIGG, ANAPC5, KLK12, FAM8A1,
PRKCQ, MSH6, MPPE1, SLC5A1, GP5, BDKRB1, ITK, ADRA2A, KLK13, SLC6A4, DAB2, CSPG4, TUBB1, RND3, CD46, MAFF, DEFB4A, STK17A, TNFSF14, ITGA4, EBI3, ST3GAL1, NHS, CHRDL1, MUC1,
TMLHE, RHCE, EPB42, ZNF536, PTP4A2, CFI, SCN9A, FASLG, TCIM, ARAF, CDK19, CLOCK, AMMECR1, ST7, MMP10, INO80D, USP14, DENND2D, MAGED2, QPRT, EXOC3, NDNF, TNS1, GRK5, PRF1,
ITPKB, PCYOX1, HTATSF1, CFB, HARS1, ITSN2, SLIT2, ABCA8, RAB8A, WHRN, TP53BP1, INPP4A, DDAH2, TRAT1, STS, SDHA, CD244, ARHGAP6, PDE1C, VLDLR, NUP88, PLPP3, PPM1A, CSF3, COL21A1,
RUNX1, CX3CL1, CPM, TMEM41B, NYX, LGALS8, ROBO1, RALBP1, TEX28, CHST3, PLAG1, TRPC6, PTPRE, CYP26B1, SRGAP3, CHAD, SLC26A2, PDGFRA, DDX39A, SLC24A3, WWTR1, GAS7, SACM1L, WDR45, GFOD1,
DDR2, KCNK3, AVPR1A, ISLR, FBXO21, RPAP3, VWA1, SNCAIP, WFDC1, SUOX, VSTM4, GOLPH3, HEG1, ALDH1A3, MEOX2, EDAR, PPP1R11, CH25H, PRKACG, IL36G, LHFPL6, GPR4, WNK1, RNF24, TMPRSS11D,
NKG7, TOMM70, SLC19A3, GPI, REN, GUCY1A2, SDHAP1, PMP2, IQSEC1, CDH11, ANGEL2, HIGD1B, MARK3, SEH1L, SPON2, PAMR1, ADAM23, TMBIM6, TRAF1, MCUR1, OLAH

Decreased expression (224):
CLDN8, RPS4X, PDS5B, NUDT11, LIPF, CPVL, ATP4B, COASY, FBXO41, EXT1, HRK, ZNF334, CCL27, PTMA, NIT1, SERHL2, CREB1, UBE2I, SV2B, GABRB1, LAMTOR2, RAD52, ARF5, GABRA5, RRAGA,
ERBB4, PIK3C2G, DOC2A, CCK, TNFSF8, CADM1, INA, STARD7, ALDH1L1, TBC1D1, ABCC8, H3C1, TTLL4, SMAD4, OGFR, SLC45A2, CGREF1, CBFA2T2, H1-3, PSMD4, ADCY2, ROPN1B, PMEL, SIRPA, C1orf35,
SRF, CDC42SE1, SLC12A5, GABRB3, CBX6, FGFR3, RWDD2B, MCM3AP-AS1, CNOT7, PPP3CA, IFNB1, ABCA4, RFX1, EPHB6, ZBTB14, PREB, ABCB8, CD300C, ANKRD36, SPANXD, SIM2, CYB5R4, SLC29A1, RPS27A, CCT4,
SCN2A, BFSP2, NAGPA, NCF2, MTREX, NDUFC1, CSTA, MYB, GKN1, SERPINI2, CD1D, SUPT5H, RPS3A, IDE, PPP1R1A, POLR2D, RPS13, TSPAN4, CCT3, EAF2, SLC17A7, RASA4, SIDT1, SFMBT1, UBE2E3,
DEAF1, UCP1, AKR1B10, TTLL12, APBB1IP, PSMA7, EREG, PKMYT1, PCSK1N, TMEM47, CACNG3, RIGI, WRN, GNB3, SNTA1, ATXN10, C5, CST3, CBLIF, CA2, STAG3, HSP90AA1, SPEG, PNMA2, ATP4A,
BSPRY, SLC15A2, SELL, CASD1, YWHAE, CHCHD2, NDUFS1, SP100, TEDC2, MUS81, CUL1, FOXC1, DRD5, DLGAP2, DCT, TSPYL5, RECQL4, AKAP17A, SLC7A7, VTCN1, HPX, H2AC14, CDT1, N4BP2L1, PTPRJ,
LYPD3, TAF6, C2orf72, MEPE, TELO2, PRDM12, NUCB2, S100G, IRF5, SLC1A2, CSF2RA, RPS6KA6, DUS4L, OPRK1, TWF2, PARP11, LSM14B, EHMT1, CXCR5, MDM2, PRCC, MOK, B4GALT1, CUX2, TPRA1,
NAXD, RUSC2, BOLA1, CROT, PPP1R3A, TSPAN2, PPP2R3B, MS4A6A, RUBCNL, JAK2, SIKE1, GLOD4, SGSH, KDM5B, GRIN1, RASL10A, TAF1C, EIF4E2, GPS1, LOC202181, KCNJ6, PILRB, PUM2, LY86, RTL8A,
ALB, NUP133, MUC6, VAV1, EVI2A, BAIAP3, ARHGEF9, GPR63, TCL1A, HOMER3, ETS2, SERPINB5, TEX11, CLCN7, ZNF638, FZD3, CAMKV, PRKD3, CAAP1, PPP1R14B, AAMP, STYK1, HMGN1, METTL25B

Set: BRD-K12089436
